Organism: Homo sapiens
Source: Enrichr library Gene Perturbations from GEO
Set type: genes differentially expressed after knockdown, knockout, mutation or overexpression of the named gene
Resource: http://www.ncbi.nlm.nih.gov/geo/

Up-regulated or higher (316):
ZNF268, FAM47E, INHA, HAND1, ITGBL1, MSC, BTN3A3, RHOV, CFL2, LXN, ELF3, BBOX1, SERPINB3, ID1, VGLL3, EPYC, CCDC80, ATL1, ZNF436, MARCKS, ZNF273, MMP7, ITGAV, TBCK, MME,
KANK4, BASP1, RHOBTB3, LIMA1, PGM2L1, FOSL2, THEMIS2, APOBEC3B, LIFR, LINC01093, ERAP2, C1R, LOC653602, CXCL3, H3C10, PRRG1, EGR2, FERMT2, GBP3, PKIB, ZFYVE1, IFI30, BST2, SPINK6, PELI1,
ADGRF4, CCN2, SOD2, NPY1R, LINC00525, LOC100287411, DECR1, OSTF1, CNN3, SERPINB4, KRT34, TPM4, RNF146, PLK2, GABARAPL1, PALLD, IRF9, ATOSA, GBP2, FTL, DENND2B, CASP6, GATA3, SHC4, NFE2,
MLLT11, PRKACB, TM2D2, DCLK1, UBFD1, NTN4, FOSB, PHYH, SLC35A1, ARSI, LOC100132891, DDX60L, PTGS2, STK38L, DHRS3, ROR1, RNASEL, MSN, CENPW, LBH, FIBIN, TLR1, POLR3GL, PEX13, STRADB,
SDC2, ERP27, PPP1R21, RPS27L, SLC38A6, FN1, CDR2L, COXFA4L3, LYST, KMO, KRT6C, PDZD11, GCA, PTGFR, KLHL24, GLIPR1, BTBD8, FRMD6, PYCARD, HSPA1B, BAMBI, NAT1, PNRC1, TM4SF1, PCDHB14,
KRT19, NEU1, SERPINA3, UCA1, TNFAIP6, LOC100506661, IFNGR1, SERPINH1, CDKAL1, CD24, CPNE8, DDX60, EHHADH, PLEKHG1, PSMB9, MFAP2, UGCG, INAVA, CNN2, TP53I3, CD14, NRIP1, GREM1, SRPX, KRT23,
SNAI1, MAP2K6, PCAT6, VAV3, PARP9, POGLUT2, MYD88, TRAM1L1, GCNT1, SEMA3C, CSRP2, ANK3, MAGED1, CTSC, CTSV, PEX6, SMIM14, RAI14, TPM1, MSRB1, C11orf96, CXCL1, HCAR3, GIMAP2, PCSK1,
TNFRSF19, PLOD1, HEG1, TTC39B, HOXA1, MARCKSL1, PAPSS2, KLRC1, STEAP4, ACSL1, ARRDC3, ZNF600, SELL, TRIM38, DSG3, TBC1D8, TWIST1, OLFML3, ID3, COL15A1, HSPB1, SGK1, PDE3A, SPAG4, GTF2B,
CCDC28A, MEIS1, RNFT1, HAS2, ARPC1A, TRIML2, KRT15, TLR3, NFKBIZ, YPEL5, GPR137B, TNFAIP3, PRKAR2B, FGF13, GPRASP2, RAB8B, PLSCR4, NELL2, ABCG2, IFI44L, TCEAL9, NIPSNAP3A, CRISPLD1, WFDC3, CDH3,
ARMCX3, POFUT4, PPIC, OSTM1, NRAD1, DUSP16, SLC2A10, H2AC6, SCP2, SAMD9, ID2B, LURAP1L, CBLB, OST4, TUBA1A, P2RY6, CACNA2D1, PSMB8, ALDH2, SCARA5, H2BC5, PGBD5, SCD5, APOL6, JUNB,
TMEM263, PJA2, IDH1, WNT11, MX1, NAP1L5, HOXA5, STON1, FOS, SAT1, THRB, ALDOC, TRIM16, SULT1E1, ENPP5, IFI16, OLR1, SAMTOR, UBE2L6, CTSA, IFITM3, VAMP8, LOC100507516, NAGK, SLC12A8,
NID1, IL20RB, EGR1, SNX3, IFI27, CA2, MVP, IL32, DCN, FRK, S100P, PCMTD1, BMP2, ADAMTS1, MYL9, CFI, TRIM6, ACAT2, TGFBI, GLYR1, FAM13A, PCTP, CLIC4, TPST1, FBXO32,
MAN1A1, SAA2, DTX3L, MT-CO3, CHRNA9, EPDR1, PAM, RGS2, RDH10, BTN3A2, C1S, FAP, DNAJB4, FAM114A1, STRA6, GBP1

Down-regulated or lower (284):
ABCB10, ABLIM1, ACER3, ACOX2, ACSS2, ACTR3B, ADGRE5, ADRB2, AHR, AKR1C3, ALDH1A3, ALPP, ANKLE1, ANKRD22, ANKRD29, ANO1, AP1S3, ARHGAP18, ARHGAP29, ARL4C, ASAP1, ATG4D, AXL, BRI3BP, BSPRY,
C15orf61, C1orf116, C6orf136, C6orf141, CAAP1, CALB1, CAPN8, CAPRIN2, CBX3P2, CCDC138, CCDC92, CCDC9B, CCNA1, CCT6A3P, CDCP1, CDH13, CENATAC, CEP83, CHRAC1, CHRDL1, CIPC, CLGN, CLK1, CNIH3, CNRIP1,
COL13A1, COL6A3, COX20, CPNE2, CRIPAK, CRLF3, CRY1, CSNK1E, CTNNAL1, CYP27C1, D2HGDH, DAW1, DHODH, DMBT1, DPY19L2P2, DPY19L3, DUSP4, DUSP6, EBAG9, EDEM1, EDNRA, EEF1A2, EGFR, EIF5A2, ELP1,
ENO1-AS1, ENO2, EPHA2, EREG, ETV4, EVA1C, EVI2A, EVI2B, EYS, FAM107B, FAM110C, FBP1, FCMR, FGFBP1, FGFBP3, FJX1, FLVCR1, FOSL1, FUT1, G0S2, GABRA2, GAS6, GDA, GJB3, GJB5,
GLDC, GLIS2, GPAT3, GPR3, GPR87, GTPBP4, HNRNPU, HOMER2, HOOK1, HPCAL1, HSDL1, HTRA1, IFT74, IL13RA2, IL1A, IL1B, IL1R2, IL1RAP, IL24, IL33, ILF3-DT, INTS2, IRS1, IRS2, ITGA3,
ITGA6, ITGB5, KRT80, LAMB3, LAMC2, LCN2, LINC00472, LINC00473, LINC00973, LOC100129406, LOC100190986, LOC100506730, LOC100506748, LOC100507153, LOC100507248, LOC220729, LOC284513, LOC286161, LOC644656, LOC728061, LOC729088, LOC729680, LONP1, LOXL1, LRAT,
LRP8, LRPAP1, MGLL, MIF4GD, MIR100HG, MIR155HG, MIR17HG, MIR205HG, MRPL4, MSLN, MTMR6, MYEF2, MYH15, MYO18A, MYO5C, NANOS1, NBL1, NCR3LG1, NEURL1B, NIBAN1, NLGN1, NME7, NOG, NPTX1, NR1D2,
NRARP, NT5E, ODC1, OGFRL1, PAXIP1, PAXIP1-DT, PFAS, PHACTR3, PHLDA1, PJVK, PLA2G4A, PLD6, PLEKHG4, PMS2P9, PNLIPRP3, PODXL, POLR1B, POLR2J2, PPBP, PPP1R35, PRKRA, PRKXP1, PRMT3, PROSER1, PRR15,
PRSS3, PRXL2B, RAP1GAP2, RARRES1, RASA4, RBBP8, RERG, RFK, RNASEH1, RNF13, RNF166, RPGR, S100A14, S100A4, SDC1, SDC4, SDR16C5, SETD6, SF3A3, SGPP2, SH3GL2, SHISA2, SHTN1, SINHCAF, SLAIN1,
SLC16A3, SLC1A1, SLC20A1, SLC25A45, SLC27A2, SLC27A6, SLC29A1, SLC2A1, SLC2A3, SLC37A3, SLC43A3, SLC6A15, SLC7A11, SLIT2, SMKR1, SMURF2, SNHG17, SORL1, SPAG1, SPRY2, SSX2IP, STAMBPL1, STC2, STK17A, SYDE2,
SYNC, SYNE3, TBC1D24, TBC1D30, TBC1D4, TBL1X, TENM2, THEM6, THOP1, THSD1P1, TMEM100, TMEM125, TMEM129, TMEM154, TMEM158, TMEM200A, TMEM38A, TOP6BL, TPBG, TRMT6, TTC13, TTLL12, TUBGCP5, UBAC2, UPP1,
UQCC3, VARS2, WASIR1, ZBED2, ZDHHC23, ZNF22, ZNF280C, ZNF580, ZNHIT6

Gene list: RARRES1 KD human GSE30543 sample 341
Study: GSE30543
